Organism: Homo sapiens
Source: Harmonizome dataset Carcinogenome Chemical Perturbation Carcinogenicity Signatures
Set type: small molecule perturbation
Association: gene-small molecule perturbation associations by differential expression of gene following small molecule perturbation
Measurement: gene expression by L1000 assay

Increased expression (54):
- ADGRE5 (adhesion G protein-coupled receptor E5)
- GSTZ1 (glutathione S-transferase zeta 1)
- CCL2 (C-C motif chemokine ligand 2)
- NUCB2 (nucleobindin 2)
- CHN1 (chimerin 1)
- HERPUD1 (homocysteine inducible ER protein with ubiquitin like domain 1)
- EVL (Enah/Vasp-like)
- TIAM1 (TIAM Rac1 associated GEF 1)
- UBQLN2 (ubiquilin 2)
- HERC6 (HECT and RLD domain containing E3 ubiquitin protein ligase family member 6)
- RRAGA (Ras related GTP binding A)
- INPP4B (inositol polyphosphate-4-phosphatase type II B)
- PPARG (peroxisome proliferator activated receptor gamma)
- TRIB3 (tribbles pseudokinase 3)
- CSK (C-terminal Src kinase)
- P4HTM (prolyl 4-hydroxylase, transmembrane)
- MLLT11 (MLLT11 transcription factor 7 cofactor)
- LCN2 (lipocalin 2)
- PRKCH (protein kinase C eta)
- DYNLT3 (dynein light chain Tctex-type 3)
- INPP1 (inositol polyphosphate-1-phosphatase)
- UGDH (UDP-glucose 6-dehydrogenase)
- MEF2C (myocyte enhancer factor 2C)
- PRR15L (proline rich 15 like)
- NR1H2 (nuclear receptor subfamily 1 group H member 2)
- ABHD6 (abhydrolase domain containing 6, acylglycerol lipase)
- CDC45 (cell division cycle 45)
- CCP110 (centriolar coiled-coil protein 110)
- PNKP (polynucleotide kinase 3'-phosphatase)
- NUDT9 (nudix hydrolase 9)
- HOXA10 (homeobox A10)
- SNAP25 (synaptosome associated protein 25)
- CHMP6 (charged multivesicular body protein 6)
- UFM1 (ubiquitin fold modifier 1)
- AHR (aryl hydrocarbon receptor)
- NOSIP (nitric oxide synthase interacting protein)
- PCK2 (phosphoenolpyruvate carboxykinase 2, mitochondrial)
- ZW10 (zw10 kinetochore protein)
- HYOU1 (hypoxia up-regulated 1)
- TMED10 (transmembrane p24 trafficking protein 10)
- EIF4EBP1 (eukaryotic translation initiation factor 4E binding protein 1)
- PIK3C2B (phosphatidylinositol-4-phosphate 3-kinase catalytic subunit type 2 beta)
- ARFIP2 (ARF interacting protein 2)
- SRC (SRC proto-oncogene, non-receptor tyrosine kinase)
- CDPF1 (cysteine rich DPF motif domain containing 1)
- CYCS (cytochrome c, somatic)
- CSF1R (colony stimulating factor 1 receptor)
- SFTPB (surfactant protein B)
- LOC122526780 (uncharacterized LOC122526780)
- SLC35B1 (solute carrier family 35 member B1)
- ICAM1 (intercellular adhesion molecule 1)
- EGR1 (early growth response 1)
- WDR7 (WD repeat domain 7)
- TM9SF2 (transmembrane 9 superfamily member 2)

Decreased expression (41):
- CDC20 (cell division cycle 20)
- DSG2 (desmoglein 2)
- CDC25B (cell division cycle 25B)
- CCNB2 (cyclin B2)
- WASHC4 (WASH complex subunit 4)
- THAP11 (THAP domain containing 11)
- ZDHHC6 (zDHHC palmitoyltransferase 6)
- PPP2R3C (protein phosphatase 2 regulatory subunit B''gamma)
- SOAT2 (sterol O-acyltransferase 2)
- PCCB (propionyl-CoA carboxylase subunit beta)
- EGF (epidermal growth factor)
- LDHD (lactate dehydrogenase D)
- ZNF586 (zinc finger protein 586)
- CCNB1 (cyclin B1)
- IARS2 (isoleucyl-tRNA synthetase 2, mitochondrial)
- AURKB (aurora kinase B)
- PCNA (proliferating cell nuclear antigen)
- OXA1L (OXA1L mitochondrial inner membrane insertase)
- TLCD3A (TLC domain containing 3A)
- LOC124907782 (dual specificity protein phosphatase 22)
- NFKBIA (NFKB inhibitor alpha)
- ST6GALNAC2 (ST6 N-acetylgalactosaminide alpha-2,6-sialyltransferase 2)
- ID2 (inhibitor of DNA binding 2)
- MELK (maternal embryonic leucine zipper kinase)
- DNAJB6 (DnaJ heat shock protein family (Hsp40) member B6)
- FBXL12 (F-box and leucine rich repeat protein 12)
- HSD17B11 (hydroxysteroid 17-beta dehydrogenase 11)
- DNM1L (dynamin 1L)
- MYBL2 (MYB proto-oncogene like 2)
- ITGAE (integrin subunit alpha E)
- RFNG (RFNG O-fucosylpeptide 3-beta-N-acetylglucosaminyltransferase)
- PKIG (cAMP-dependent protein kinase inhibitor gamma)
- SLC22A8 (solute carrier family 22 member 8)
- EIF5 (eukaryotic translation initiation factor 5)
- SUV39H1 (SUV39H1 histone lysine methyltransferase)
- NGRN (neugrin, neurite outgrowth associated)
- S100A4 (S100 calcium binding protein A4)
- RBM15B (RNA binding motif protein 15B)
- SLC22A6 (solute carrier family 22 member 6)
- SLC7A5 (solute carrier family 7 member 5)
- NUP37 (nucleoporin 37)

Set: CRCGN012_HEPG2_24H:I21
cyclosporin-a 4.99 um perturbation at 24 h in HEPG2 (Carcinogenome)
